Gene list: Ixazomib citrate_HOP62
Species: Homo sapiens
Database: Harmonizome dataset Tahoe Therapeutics Tahoe 100M Perturbation Atlas
Description: Ixazomib citrate perturbation in HOP62 cell line (Tahoe Therapeutics)
Set type: drug perturbation
Association: gene-drug perturbation associations by differential expression of gene following drug perturbation
Measurement: gene expression by RNA-seq

Increased expression (100):
DCBLD2, ERRFI1, CD44, PLOD2, MT2A, ASPH, AHNAK, VCL, RFX8, HNRNPA2B1, AKAP12, NPM1, MAP4K4, MYH9, PLAUR, CAPRIN2, DYNC1H1, SEPTIN9, MAP1B, CALM2, TM4SF1, MKI67, NECTIN2, RCOR1, DUSP6,
BHLHE40, SLC4A7, ITGA3, SPRED2, CENPF, KPNA4, RRM2, TPT1, RPL4, RPS3, DNMBP, RPL14, BZW1, ACTN1, EEF1A1, WWOX, CD59, SPTAN1, ELL2, HIF1A, PLEC, TAPBP, GFPT2, ENO1, TOP1,
SIPA1L1, H1-4, SPTBN1, LRMDA, FHIT, APP, CORO1C, MLPH, PTPN1, TOP2A, SLC2A3, PDE4DIP, LDHA, VASP, UCHL1, BCAP31, DDX5, BCAR3, NFE2L1, SET, G0S2, HMGB2, YBX3, EIF3A, EZR,
ARL6IP1, ITGB1, KIAA1217, NAV2, WWTR1, SPRED1, DNAJC5, SERINC1, TMED9, PTPRM, ZBTB38, APLP2, JAG1, MPRIP, RASA2, CLIC4, ANGPTL4, GLRX, RBBP7, PRKDC, GRAMD1B, STX1A, SMAD3, EIF4A2, CAVIN1

Decreased expression (100):
FN1, VIM, IGF2, HSP90AA1, HSP90B1, CDH13, NDRG1, CXCL8, SPARC, SIPA1L3, COL6A1, PABPC1, P4HB, BCAT1, SERPINE1, P4HA1, FNDC3B, APBB2, KCNMA1, TMSB10, GRB10, PDE10A, HSPA5, HMGA2, PHLDA1,
FTL, IGFBP3, LOX, ANKRD28, CD109, FAM13A, MYO10, UACA, SETD5, USP34, TGFBI, BIRC6, TMEM165, MRPS6, MAML3, RBPJ, STC1, RUNX1, SBF2, TANC2, PDIA3, COL5A1, COL6A2, COPA, SEC24A,
RBMS3, UBC, NF1, HERC4, ERO1A, RNF24, SDK1, LIMCH1, ADM, MMP12, ENO2, ZMYND8, VEGFA, CLMP, NGLY1, RAI14, CCND1, PTK2, CALM1, FMN1, KDM2A, EXT1, ZNF207, PAG1, ZCCHC7,
MORF4L2, KMT2E, PKM, LIMS1, TEAD1, WASF2, CADM1, SEC24D, WSB1, FOSB, HSPG2, HSPA8, GOLGA4, TENM2, CUX1, HM13, ADAM9, CANX, KMT2C, KDM5B, CSNK1A1, AFF4, SEC31A, ALDH1A3, LMAN1
